# Palmatine (chloride)_Hs 766T

Organism: Homo sapiens
Source: Harmonizome dataset Tahoe Therapeutics Tahoe 100M Perturbation Atlas
Set type: drug perturbation
Association: gene-drug perturbation associations by differential expression of gene following drug perturbation
Measurement: gene expression by RNA-seq

Palmatine (chloride) perturbation in Hs 766T cell line (Tahoe Therapeutics)

Increased expression (100):
IL1RAPL1 FOXP1 AOPEP MBNL1 BCL2L1 FOXO1 PDE4D BLCAP BCAR3 DDX60L MECOM PDLIM5 ITGA2 FLNB MYOF ZNFX1 NFAT5 NEK7 EPB41L1 DST RIGI CRIM1 RASAL2 IFI6 EFNA5
LMO7 VCL MACF1 DOCK5 PALM2AKAP2 IFI44L AMOTL1 CTBP2 STAT1 HSD17B2 LUZP1 OSMR IMMP2L DOK5 SMAD3 SEPTIN9 NAB1 CD55 TSC22D1 SEMA3C DPYD OSBPL3 RIN2 NHS PTK2
PRELID2 FNDC3B PTPN13 RALY MICAL2 IFI44 NRG1 HNRNPA2B1 ASXL1 YBX3 RABGAP1L BRIP1 TBC1D8 ANO1 MYH9 SOX13 NRIP1 LRRC8C SLCO1B3 HMGA2 PALLD ARHGAP29 ITGBL1 PICALM MPRIP
NDE1 SEPTIN11 GPRC5A SVIL IFIT3 CORO2A BCR LAMC1 NCOA3 PITPNB CMIP AFAP1 ACTN4 PLSCR1 ASAP2 TNS4 CEMIP SAMD9 HDAC9 DOCK4 ATG7 PARP14 CAPRIN2 CTNND1 KIAA0040

Decreased expression (100):
- NDRG1 (N-myc downstream regulated 1)
- RPS6 (ribosomal protein S6)
- TIMP3 (TIMP metallopeptidase inhibitor 3)
- GAPDH (glyceraldehyde-3-phosphate dehydrogenase)
- PTMA (prothymosin alpha)
- HSP90B1 (heat shock protein 90 beta family member 1)
- TMSB10 (thymosin beta 10)
- CLU (clusterin)
- HSPA5 (heat shock protein family A (Hsp70) member 5)
- FTL (ferritin light chain)
- RPS8 (ribosomal protein S8)
- RPS13 (ribosomal protein S13)
- RPL11 (ribosomal protein L11)
- RPLP1 (ribosomal protein lateral stalk subunit P1)
- TPT1 (tumor protein, translationally-controlled 1)
- FTH1 (ferritin heavy chain 1)
- MT2A (metallothionein 2A)
- LDHA (lactate dehydrogenase A)
- RPS21 (ribosomal protein S21)
- ENO1 (enolase 1)
- RPL23 (ribosomal protein L23)
- RPLP2 (ribosomal protein lateral stalk subunit P2)
- S100A10 (S100 calcium binding protein A10)
- RPS25 (ribosomal protein S25)
- RPS19 (ribosomal protein S19)
- GOLGA4 (golgin A4)
- MTSS1 (MTSS I-BAR domain containing 1)
- RPL35A (ribosomal protein L35a)
- SQSTM1 (sequestosome 1)
- TMSB4X (thymosin beta 4 X-linked)
- STC1 (stanniocalcin 1)
- GNAS (GNAS complex locus)
- PDIA3 (protein disulfide isomerase family A member 3)
- HM13 (histocompatibility minor 13)
- RPS24 (ribosomal protein S24)
- PGK1 (phosphoglycerate kinase 1)
- RPL34 (ribosomal protein L34)
- RPL37A (ribosomal protein L37a)
- PPDPF (pancreatic progenitor cell differentiation and proliferation factor)
- RPS23 (ribosomal protein S23)
- RPS3 (ribosomal protein S3)
- S100A2 (S100 calcium binding protein A2)
- EIF2S2 (eukaryotic translation initiation factor 2 subunit beta)
- RPL31 (ribosomal protein L31)
- RPS14 (ribosomal protein S14)
- S100A6 (S100 calcium binding protein A6)
- RPL37 (ribosomal protein L37)
- SH3BGRL3 (SH3 domain binding glutamate rich protein like 3)
- IGF2 (insulin like growth factor 2)
- RPS29 (ribosomal protein S29)
- POTEF (POTE ankyrin domain family member F)
- RPS27 (ribosomal protein S27)
- IFITM3 (interferon induced transmembrane protein 3)
- RPL12 (ribosomal protein L12)
- B2M (beta-2-microglobulin)
- LMNA (lamin A/C)
- HLA-E (major histocompatibility complex, class I, E)
- RPL8 (ribosomal protein L8)
- RAI14 (retinoic acid induced 14)
- S100A9 (S100 calcium binding protein A9)
- EIF1 (eukaryotic translation initiation factor 1)
- RPL19 (ribosomal protein L19)
- RPL27A (ribosomal protein L27a)
- ABI3BP (ABI family member 3 binding protein)
- MORF4L2 (mortality factor 4 like 2)
- HLA-B (major histocompatibility complex, class I, B)
- RPS12 (ribosomal protein S12)
- RPS11 (ribosomal protein S11)
- RPS16 (ribosomal protein S16)
- HSPA9 (heat shock protein family A (Hsp70) member 9)
- PRRC2C (proline rich coiled-coil 2C)
- RPL5 (ribosomal protein L5)
- LOC112694756 (uncharaterized LOC112694756)
- MDK (midkine)
- RACK1 (receptor for activated C kinase 1)
- RPL17-C18orf32 (RPL17-C18orf32 readthrough)
- SQLE (squalene epoxidase)
- ERO1A (endoplasmic reticulum oxidoreductase 1 alpha)
- PSMA7 (proteasome 20S subunit alpha 7)
- RPL36 (ribosomal protein L36)
- SCD (stearoyl-CoA desaturase)
- UBC (ubiquitin C)
- NAV2 (neuron navigator 2)
- PODXL (podocalyxin like)
- GUK1 (guanylate kinase 1)
- RPL7A (ribosomal protein L7a)
- KCNMA1 (potassium calcium-activated channel subfamily M alpha 1)
- VDAC1 (voltage dependent anion channel 1)
- WASF2 (WASP family member 2)
- HSPH1 (heat shock protein family H (Hsp110) member 1)
- RPL28 (ribosomal protein L28)
- PKM (pyruvate kinase M1/2)
- P4HA1 (prolyl 4-hydroxylase subunit alpha 1)
- HMGA1 (high mobility group AT-hook 1)
- HSPD1 (heat shock protein family D (Hsp60) member 1)
- RPL36A (ribosomal protein L36a)
- TRIO (trio Rho guanine nucleotide exchange factor)
- RPS27A (ribosomal protein S27a)
- FSCN1 (fascin actin-bundling protein 1)
- CSTB (cystatin B)
